# Pitavastatin (Calcium)_C32

Organism: Homo sapiens
Source: Harmonizome dataset Tahoe Therapeutics Tahoe 100M Perturbation Atlas
Set type: drug perturbation
Association: gene-drug perturbation associations by differential expression of gene following drug perturbation
Measurement: gene expression by RNA-seq

Pitavastatin (Calcium) perturbation in C32 cell line (Tahoe Therapeutics)

Increased expression (100):
FN1 ATP2B4 ESYT2 NAMPT PTPN12 FMN1 GPRC5A INSIG1 TIMP3 CPEB2 ACSL3 KMT2E HSP90AB1 SERPINE2 DCBLD2 KLF7 GPAT3 YWHAZ CD44 PI15 TNNC1 PXMP2 IGF2BP2 CTNNA1 HIF1A
SCD PPFIBP1 PELI1 UBE2H DST GSK3B MMAB COL19A1 RHOB PALM2AKAP2 PLEC SRPK2 TAGLN2 MSN IL1RAPL1 CDC73 RCAN1 RTN4 ATP9B ACTN4 AFDN MRTFA EZR ITGB8 LUC7L2
UTRN MYH9 RHOA INPP5F NUCKS1 CYP51A1 SLC25A13 CAPZA2 IQGAP1 ANXA2 RIPK4 ANXA5 YWHAH SPAG9 ITPR2 FBXO7 MKRN1 CLIC4 CD59 ADAMTS4 SHC4 MED13L MT1X SREBF2 CD109
HNRNPA1 TSC22D1 PTPRJ HMGCS1 AHNAK PYGB AHR ZFYVE16 AKAP13 RNF145 GRIK5 ACSS2 MYO10 EGLN1 RAD21 LMCD1 MPP2 NAV1 SNX9 APP SYNCRIP CHD1 TIAM1 RPL3 MSMO1

Decreased expression (100):
HSPA5, GPC6, GAPDH, HSP90B1, MAGI2, MDGA2, ASPH, PITPNC1, NLGN1, BACE2, HIVEP3, RBMS3, IMMP2L, PDIA4, MAML3, TBC1D22A, PRELID2, IGFBP5, TANC2, HLA-B, POLR2A, PHF21A, VIM, PCDH7, SLC5A3,
IGFBP3, CTTNBP2, CALR, PTMA, P4HB, PRKRIP1, GDF15, PTCHD4, PTK2, PARVB, SNTB1, CABIN1, EXT1, ITPR1, CANX, EGR1, OXR1, AGAP1, SCFD2, NBAS, IFRD1, KIRREL1, ZMYND8, ZNF704, CUX1,
LARGE1, CADM1, TRIM2, PFKFB4, ZSWIM6, LRRC23, PTTG1IP, TNRC6B, GALNT18, PDIA3, PACSIN2, NEDD4L, GOLGA4, GPHN, TPT1, CDK14, RPLP1, MDM2, TLE4, MTHFD1L, ERO1A, MYO1E, FLNB, RPS8, IER3,
PLOD2, IGF1R, TAS2R14, TNFRSF19, CALU, RPL35A, RPL37A, INTS6, NPAS2, RUNX1, TMEM178B, PTPN14, FUS, TET1, MCTP1, GHR, HSPG2, TAC4, GLG1, ZMIZ1, LINGO2, KDM2B, JARID2, TMTC2, NPR2
